Set: CPC015 PHH 24H-trichostatin a-10.0
Species: Homo sapiens
Database: Enrichr library LINCS L1000 Chem Pert
Set type: genes differentially expressed after treatment with a drug or compound
Resource: https://clue.io/

Up-regulated or higher (74):
ACAT2, ACSM1, ADARB1, ADIPOR1, ADRB2, ALDH18A1, ALDH3B1, AMZ2, ART3, ATG9A, ATP2A3, ATP6V0A2, BASP1, BHMT2, BNIP3, BTD, C1QA, C1QB, CAPN6, CDKN2A, CIB2, CLSTN1, CNOT4, COPS8, COPZ2,
CREB3L1, CTSS, CYP3A43, DR1, DSC3, DSG2, EIF4EBP1, ERBB3, GRK5, GTF2E2, HAB1, HCG4B, IFNA2, IQCH, KAT8, KATNA1, KIAA0753, KRT5, LETM1, LINC00115, MLN, NABP1, NOTCH1, NPAS2, NR0B1,
OGFOD3, OXCT1, PIK3R3, PLEKHH3, PMVK, PPFIA1, PPID, PPM1B, PPM1G, PSORS1C2, RAB3GAP2, RAP2A, RETREG2, RREB1, SMYD3, SNX13, SYK, TAF7L, TMEM131L, VCAM1, WWC2, ZFAND5, ZNF862, ZNF91

Down-regulated or lower (124):
- AAGAB (alpha and gamma adaptin binding protein)
- AASS (aminoadipate-semialdehyde synthase)
- ABCF2 (ATP binding cassette subfamily F member 2)
- ACOT7 (acyl-CoA thioesterase 7)
- ACVR1 (activin A receptor type 1)
- ADAMTS8 (ADAM metallopeptidase with thrombospondin type 1 motif 8)
- ADAR (adenosine deaminase RNA specific)
- AGRN (agrin)
- AGXT (alanine--glyoxylate aminotransferase)
- AKIRIN2-AS1
- AKT3 (AKT serine/threonine kinase 3)
- ANKRD12 (ankyrin repeat domain 12)
- API5 (apoptosis inhibitor 5)
- APOBEC3A (apolipoprotein B mRNA editing enzyme catalytic subunit 3A)
- APOBEC3B (apolipoprotein B mRNA editing enzyme catalytic subunit 3B)
- APRT (adenine phosphoribosyltransferase)
- ARHGAP32 (Rho GTPase activating protein 32)
- ARHGAP33 (Rho GTPase activating protein 33)
- ASAP2 (ArfGAP with SH3 domain, ankyrin repeat and PH domain 2)
- ASGR1 (asialoglycoprotein receptor 1)
- ATP5PD (ATP synthase peripheral stalk subunit d)
- ATP8A1 (ATPase phospholipid transporting 8A1)
- ATP9B (ATPase phospholipid transporting 9B)
- AXIN1 (axin 1)
- B9D2 (B9 domain containing 2)
- BAD (BCL2 associated agonist of cell death)
- BIN1 (bridging integrator 1)
- BLCAP (BLCAP apoptosis inducing factor)
- BLM (BLM RecQ like helicase)
- BNC2 (basonuclin zinc finger protein 2)
- BTK (Bruton tyrosine kinase)
- CACNA1I (calcium voltage-gated channel subunit alpha1 I)
- CACYBP (calcyclin binding protein)
- CBLL1 (Cbl proto-oncogene like 1)
- CD40 (CD40 molecule)
- CD81 (CD81 molecule)
- CDC14A (cell division cycle 14A)
- CDK1 (cyclin dependent kinase 1)
- CEP135 (centrosomal protein 135)
- CEP83 (centrosomal protein 83)
- CLEC7A (C-type lectin domain containing 7A)
- CLIC4 (CLIC family member 4)
- CLN3 (CLN3 lysosomal/endosomal transmembrane protein, battenin)
- CNPY2 (canopy FGF signaling regulator 2)
- COL19A1 (collagen type XIX alpha 1 chain)
- CORT (cortistatin)
- CPNE6 (copine 6)
- CREB1 (cAMP responsive element binding protein 1)
- CREBBP (CREB binding lysine acetyltransferase)
- CSPG5 (chondroitin sulfate proteoglycan 5)
- CXCR4 (C-X-C motif chemokine receptor 4)
- CYP1A2 (cytochrome P450 family 1 subfamily A member 2)
- CYP2A6 (cytochrome P450 family 2 subfamily A member 6)
- DFFB (DNA fragmentation factor subunit beta)
- DHTKD1 (dehydrogenase E1 and transketolase domain containing 1)
- DICER1 (dicer 1, ribonuclease III)
- DNAJC6 (DnaJ heat shock protein family (Hsp40) member C6)
- DPM2 (dolichyl-phosphate mannosyltransferase subunit 2, regulatory)
- DPYSL4 (dihydropyrimidinase like 4)
- DRAM1 (DNA damage regulated autophagy modulator 1)
- DRD1 (dopamine receptor D1)
- DTL (denticleless E3 ubiquitin protein ligase adapter)
- DYRK1B (dual specificity tyrosine phosphorylation regulated kinase 1B)
- EGOT (eosinophil granule ontogeny transcript)
- EIF5A (eukaryotic translation initiation factor 5A)
- EP300 (EP300 lysine acetyltransferase)
- EPRS1 (glutamyl-prolyl-tRNA synthetase 1)
- ERAP1 (endoplasmic reticulum aminopeptidase 1)
- ESR1 (estrogen receptor 1)
- FAM163A (family with sequence similarity 163 member A)
- FOSL1 (FOS like 1, AP-1 transcription factor subunit)
- FOXG1 (forkhead box G1)
- FSD1 (fibronectin type III and SPRY domain containing 1)
- FZD7 (frizzled class receptor 7)
- GNPDA1 (glucosamine-6-phosphate deaminase 1)
- HBB (hemoglobin subunit beta)
- HLA-DMA (major histocompatibility complex, class II, DM alpha)
- HLF (HLF transcription factor, PAR bZIP family member)
- HNRNPA3 (heterogeneous nuclear ribonucleoprotein A3)
- IARS2 (isoleucyl-tRNA synthetase 2, mitochondrial)
- ICAM3 (intercellular adhesion molecule 3)
- ID3 (inhibitor of DNA binding 3)
- ID4 (inhibitor of DNA binding 4)
- IER3IP1 (immediate early response 3 interacting protein 1)
- IL1R2 (interleukin 1 receptor type 2)
- IL22RA1 (interleukin 22 receptor subunit alpha 1)
- JAK2 (Janus kinase 2)
- LHFPL6 (LHFPL tetraspan subfamily member 6)
- LILRB3 (leukocyte immunoglobulin like receptor B3)
- LINC01565 (long independently transcribed non-coding RNA 1565)
- LOC400084
- LRP3 (LDL receptor related protein 3)
- LSM4 (LSM4 homolog, U6 small nuclear RNA and mRNA degradation associated)
- MSH6 (mutS homolog 6)
- NAV2 (neuron navigator 2)
- NR4A3 (nuclear receptor subfamily 4 group A member 3)
- NRP1 (neuropilin 1)
- NUP133 (nucleoporin 133)
- PCDH7 (protocadherin 7)
- PIGF (phosphatidylinositol glycan anchor biosynthesis class F)
- PIP4K2A (phosphatidylinositol-5-phosphate 4-kinase type 2 alpha)
- PKLR (pyruvate kinase L/R)
- PLXNA1 (plexin A1)
- POLD4 (DNA polymerase delta 4, accessory subunit)
- POP4 (POP4 ribonuclease P/MRP subunit)
- PPP2R5B (protein phosphatase 2 regulatory subunit B'beta)
- PTGDR (prostaglandin D2 receptor)
- PTGES (prostaglandin E synthase)
- RLBP1 (retinaldehyde binding protein 1)
- RPL18 (ribosomal protein L18)
- SEC22B (SEC22 homolog B, vesicle trafficking protein)
- SIKE1 (suppressor of IKBKE 1)
- SLC3A2 (solute carrier family 3 member 2)
- SOX11 (SRY-box transcription factor 11)
- SSTR3 (somatostatin receptor 3)
- STAT5B (signal transducer and activator of transcription 5B)
- SYDE1 (synapse defective Rho GTPase activating protein 1)
- TCF12 (transcription factor 12)
- TM9SF1 (transmembrane 9 superfamily member 1)
- TUBB6 (tubulin beta 6 class V)
- UBE2J1 (ubiquitin conjugating enzyme E2 J1)
- USP14 (ubiquitin specific peptidase 14)
- VPS26C (VPS26 endosomal protein sorting factor C)
- ZNF132 (zinc finger protein 132)
